Organism: Homo sapiens
Source: Enrichr library L1000 Kinase and GPCR Perturbations
Set type: genes differentially expressed after knockdown, knockout, mutation or overexpression of the named gene
Resource: https://clue.io/

Up-regulated or higher (300):
AANAT, ACHE, ADRB2, AIPL1, AMBN, ANKRD36BP2, AP4E1, ARSD, ASCL2, ATG4B, ATXN7L1, B3GALT1, BMP3, BPESC1, BPY2, BRSK2, C2CD2L, CABP2, CACNA1B, CACNA1C, CADM4, CAPN10, CCDC121, CCDC134, CCDC57,
CCDC82, CCDC85B, CCNJ, CD28, CDH20, CDK13, CDK5R1, CDKL5, CFAP410, CHRNA4, CHRNB3, CHRNB4, CIITA, CLDN11, CNTN5, CRHR1, CRHR2, CRYBA1, CRYBA2, CRYGA, CTAGE11P, CTIF, DELEC1, DGKE, DHRS12,
DIAPH2-AS1, DISC1, DOCK5, DOP1A, DPYSL4, DRD3, DSTYK, EDA, EEF1A1, EEF1G, ELAC2, EML3, EMX1, EPM2A, EXOC6B, EXOC7, EXTL3, F2RL3, FCGR1A, FGF16, FLJ13224, FN3K, FOXB1, FOXD3, FOXE3,
FOXH1, GABRG3, GABRQ, GCM1, GHRHR, GHSR, GIPR, GJA9, GLCE, GLRA1, GMEB2, GNAT1, GNAT2, GNRHR, GP5, GPR173, GPR68, GPR75, GRIK3, GRIK4, GSC2, GUCY2C, H2BC15, H3C1, HAND2,
HIC1, HNF4G, HNRNPA3P1, HOXA2, HOXA6, HOXD9, HPS1, HR44, HS3ST3B1, HS6ST1, HTR3B, INTS15, IQCE, JAK3, KCNE1, KCNH6, KIDINS220, KLHL20, KMT2D, KPLCE, KRTAP4-7, LAMB4, LCOR, LINC01565, LOC100130331,
LOC729799, LRRC3, LZTS1, MAGEC3, MAGIX, MAGOH2P, MAMLD1, MAP3K13, MAPK11, MAPK4, MARK2, MAU2, MC3R, MCM3AP, MED17, MED31, MLNR, MMP26, MOCS1, MTMR10, MTOR, MTRF1L, MUSK, MYO5A, MYO7B,
NAT8B, NCLN, NEUROG1, NEUROG2, NOVA2, NPPC, NPY2R, NRL, NRP2, NUP188, NYX, OCM2, OMP, OR10H2, OR2W1, OR3A2, OR7A10, OR7A17, PAFAH2, PCDHA6, PDC, PDE12, PDE6C, PDE6H, PDX1,
PHAF1, PKD2L2, PKNOX1, PLA2G2F, PLA2R1, PLEKHH3, PMS2P4, POFUT2, POGLUT1, POLM, POU1F1, POU3F3, PPARA, PPARD, PPP4R2, PRDX2, PRLR, PRO2964, PSME4, PTPN21, PTPRJ, PUF60, PURG, QPCTL, RAB9BP1,
RASSF8, RAVER2, RBM10, RFX1, RGR, RGS12, RNF25, RPL23A, RPL41, RPL7A, RPL9, RPS10, RPS13, RPS18, RPS23, RPS24, RPS28, RPS3, RPS6KA6, RPS7, RRN3P1, RS1, RXFP3, RXRB, SARDH,
SCAND2P, SCRT1, SEMA4F, SIGLEC8, SIK2, SLC25A42, SLC2A4, SLC38A7, SLC4A3, SLC8A1, SLC9A3, SMIM2, SOS2, SP2, SPSB3, SRF, SRRT, ST8SIA2, STK25, TACR1, TACR3, TAF6L, TAOK2, TAS2R13, TBX1,
TECPR2, TECTA, TLX2, TNFRSF25, TNFRSF4, TRAPPC10, TRBC2, TRIM48, TRIM62, TRPC7, TRPM1, TRPM3, TSC22D2, TSPAN2, TTC22, UBC, ULK4, UNC93A, UROD, USH2A, USP27X, USP53, VAV2, VENTXP1, WNT1,
WNT3, WRNIP1, XCR1, XYLB, YY2, ZBTB33, ZBTB6, ZNF224, ZNF235, ZNF250, ZNF3, ZNF407, ZNF41, ZNF440, ZNF471, ZNF549, ZNF550, ZNF556, ZNF576, ZNF696, ZNF749, ZNF79, ZNF81, ZSCAN32, ZXDB

Down-regulated or lower (300):
KTN1, LUZP2, GNAS, ADAM18, SNX5, ABCB8, STRA6, IKZF2, PRSS23, ACTL7B, SNW1, SLC17A7, LOC100507284, THOC5, PDIA2, LOC100128640, RAD50, PTPN6, ZBTB32, S100A4, GABRA1, CHAF1A, HFE, NDST4, SEC23B,
PKD2L1, LILRB3, NAP1L2, RAB31, RIBC2, ACBD4, ACKR5, UGDH, AKAP4, ULBP1, DTX2P1-UPK3BP1-PMS2P11, MATR3, ABCG4, EXD2, FAM182B, DNM1, B4GALT4, TUB, NOS1, CYP2A7P1, ANGEL1, TMEM97, UBOX5, ABI2, TBX6,
CNGB3, CACNA1S, LOC100131510, PPP6R3, ST8SIA5, SSH3, NFKBIB, HTR2A, SMNDC1, S100A5, HAUS5, CEP41, IBTK, ERN2, CEBPB, OR2B6, PARD3, EPPIN, POLD4, PRKACG, ALG3, LTA, ACRV1, LRRC61, FAM106A,
JTB, PDZD7, DRG1, HRH2, DDX25, CBX8, CHRNA2, MYBPC3, MXD3, FOXJ2, UBA2, BRF1, PROSER1, DCAF15, COTL1, FNDC11, SLC66A1, UCP3, LENEP, GSN-AS1, RECQL5, ATXN2L, SEC61A2, NECAB3, BMP1,
IFNA16, IPO5, POM121L2, GPR32, CATSPERZ, PUM1, TNNI3K, FOXJ3, ERGIC3, DPF3, SNCG, RAD51, GAD2, CAST, PLSCR2, FBXO24, GUCY1B2, SLC35H1, TREX1, SPN, SLC12A5, CRTAP, CACNB1, TRAIP, IARS2,
NME1, OTUD7B, BAG3, RMI1, LRRC36, C22orf31, SLC30A3, ZNF280A, FHL5, MADCAM1, STARD8, BAIAP3, TCF20, RNF6, OR1D2, KDELR2, EFCAB11, CABIN1, CCL22, USP49, KIR2DS5, PCNA, CABYR, FLOT1, RAB3IL1,
PGK2, RIN3, ZNRF4, GRIA3, KSR1, HSPB1, MKRN2, UBQLN3, RIMS2, CFAP74, PCDHB12, INSL6, GBX1, FCER2, TTC12, CCDC7, INO80D, STIM1, GDF15, FBP2, ECH1, IRGC, KCNK1, ZCWPW1, CYP2D6,
GPR27, PEAK1, GK2, DNAH3, PTEN, A4GALT, FSTL4, RARB, CDH10, ARHGAP26, RHBDD3, HLTF, TBPL1, PISD, ZNF821, FANCA, GOLGA2P5, SLC5A5, TBP, TCP11, IFT122, GRM7, DIRAS2, PDE7B, ATF6B,
EPOR, GPSM3, PKNOX2, POMT2, ADAM5, MUC5AC, YIF1B, ARL3, KDM4D, GMPS, SLC7A5, LRRC37BP1, DUOX1, RIMS1, UBAP1, CFAP70, DKFZP434A062, ADAM20, HSPA12A, TMEM151B, SOX30, DUS2, RBMS2, LILRA6, GLP1R,
SSUH2, P2RX2, YIPF2, NEUROD6, NRDC, CCDC33, ARR3, GDF5, RASSF7, CENPM, SHCBP1L, CYCS, GUCA1B, PHF7, BTG4, TNP1, EIF2S2, FAM66D, GUCY1A2, CHRD, PRM1, KANK3, IZUMO4, TPSG1, NOL12,
SYPL1, GRIP2, METTL25B, NCOA3, MINAR1, GEMIN7, PKMYT1, RPL18, CREB3L1, ZNF609, PHF24, PHC3, CCDC30, MRM1, TROAP, ZFP64, SF3A1, CD300C, TIMM9, ZC2HC1C, CCHCR1, MIF, CORO1B, CDC25B, TRIM66,
CCIN, ERG28, SCN4A, KCNN1, DSN1, KRT8, TP53TG5, DOC2A, ITGB1, RLBP1, OPRM1, TIMELESS, BMP8B, LOC441601, AKAP11, SPART, ATG10, PES1, SCNN1G, CYLC1, BRAF, SACK1E, SMOX, ART1, GLUD2

Gene list: ADCK3 knockdown 96h A549
